Organism: Homo sapiens
Source: Harmonizome dataset Carcinogenome Chemical Perturbation Carcinogenicity Signatures
Set type: small molecule perturbation
Association: gene-small molecule perturbation associations by differential expression of gene following small molecule perturbation
Measurement: gene expression by L1000 assay

Increased expression (41):
- RPP38 (ribonuclease P/MRP subunit p38)
- MOK (MOK protein kinase)
- CXCL2 (C-X-C motif chemokine ligand 2)
- ADGRE5 (adhesion G protein-coupled receptor E5)
- ANO1 (anoctamin 1)
- NOTCH1 (notch receptor 1)
- LPAR2 (lysophosphatidic acid receptor 2)
- NR1H2 (nuclear receptor subfamily 1 group H member 2)
- MEST (mesoderm specific transcript)
- PPARG (peroxisome proliferator activated receptor gamma)
- GPATCH8 (G-patch domain containing 8)
- MINDY1 (MINDY lysine 48 deubiquitinase 1)
- PRKCD (protein kinase C delta)
- NUDT9 (nudix hydrolase 9)
- MAP7 (microtubule associated protein 7)
- TATDN2 (TatD DNase domain containing 2)
- BACE2 (beta-secretase 2)
- SMIM40 (small integral membrane protein 40)
- NOSIP (nitric oxide synthase interacting protein)
- STIMATE (STIM activating enhancer)
- SOCS2 (suppressor of cytokine signaling 2)
- ATP11B (ATPase phospholipid transporting 11B (putative))
- SATB1 (SATB homeobox 1)
- SPTAN1 (spectrin alpha, non-erythrocytic 1)
- IKBKE (inhibitor of nuclear factor kappa B kinase subunit epsilon)
- CDC45 (cell division cycle 45)
- CHMP6 (charged multivesicular body protein 6)
- CEBPD (CCAAT enhancer binding protein delta)
- ZFP36 (ZFP36 zinc finger CCCH-type)
- CXCL3 (C-X-C motif chemokine ligand 3)
- CRTC3 (CREB regulated transcription coactivator 3)
- CYCS (cytochrome c, somatic)
- PWP2 (PWP2 small subunit processome component)
- ABCC5 (ATP binding cassette subfamily C member 5)
- TREM1 (triggering receptor expressed on myeloid cells 1)
- CEP57 (centrosomal protein 57)
- BRD7 (bromodomain containing 7)
- ITM2A (integral membrane protein 2A)
- CCNF (cyclin F)
- GALNT12 (polypeptide N-acetylgalactosaminyltransferase 12)
- ACIN1 (apoptotic chromatin condensation inducer 1)

Decreased expression (29):
HERPUD1, CCNB2, TLR4, HMGCS1, CNDP2, IARS2, TSEN2, ZNF586, ERC2, YME1L1, WASHC4, SUPV3L1, STAT1, SPAG7, SOAT2, MAPK13, MS4A1, EDEM1, ARSJ, GNAS, RNF167, ADI1, DHRS7, FIS1, LY86,
NT5DC3, UBE2W, SNX11, ST6GALNAC2

Set: CRCGN010_HEPG2_24H:K21
p,p'-dichlorodiphenyl sulfone 10.1 um perturbation at 24 h in HEPG2 (Carcinogenome)
